Organism: Homo sapiens
Source: Enrichr library LINCS L1000 Chem Pert
Set type: genes differentially expressed after treatment with a drug or compound
Resource: https://clue.io/

Up-regulated or higher (196):
AASS, ABCD3, ABL1, ACAA2, ADCYAP1, ADH5, AKAP8L, AKAP9, ALDH3A1, ALDH3A2, ALDOB, ALMS1, AMZ2, ANKRA2, ANKRD2, APBA1, APEH, APOE, APOF, APPBP2, ARHGAP19, ARHGAP22, ARHGAP28, ARHGAP33, ARHGAP35,
ARIH1, ATAD2, ATP1A1, ATXN2L, AURKA, B9D2, BATF, BCL7C, BMP10, BRWD1, BSPRY, BTD, C11orf71, C5, CACNG5, CAPN10, CBLL1, CCDC59, CCL25, CCND1, CCND2, CD44, CDC40, CDHR1, CEP104,
CEP72, CEP97, CHD8, CHMP6, CLEC16A, CLTA, CNMD, COL1A1, COPZ1, CYP51A1, DBH, DICER1, DKFZP434A062, DLEC1, DLGAP4, DMWD, DPF2, DPM2, DPM3, DPYSL3, DSG2, DTL, DYRK2, DYSF, EI24,
ELF5, EN1, EPOR, EPS8, ERG, ERLIN1, FBXL12, FN1, FOXC2, GFPT2, GHR, GJB3, GRM5, GULP1, HADHA, HCG4B, HNF4G, HNRNPA3, HOMER2, HSP90B1, HSPH1, IER3IP1, IFNGR1, IL12A, IL17RC,
IL22RA1, ITGA8, ITGB3, ITM2B, ITPR1, JAK3, JPT2, JUN, KANSL2, KAT7, KDM4A, KHDRBS3, KHSRP, KIF18B, KIR3DL1, KLF3-AS1, KNL1, LAMB4, LAP3, LILRB3, LYRM1, MAOB, MAP3K7, MELK, MNAT1,
NABP1, NAXD, NFIB, NFKBIA, NOTCH1, NOX1, NPAS2, NPEPL1, NPHP4, NPM1, NPTN, NPTX1, NR0B1, NREP, ODR4, OR10H2, P4HTM, PAX8, PCLAF, PHGDH, PKLR, PMM2, PMPCA, PNP, PPFIBP2,
PPIA, PRCP, PRKCI, PRX, PRY, PTK2B, PTMA, PTPN22, PTPRF, RASA1, RBFOX1, RBM15B, REEP4, RETREG2, RNMT, RPA1, RREB1, SIRT3, SKP1, SLC14A2, SLC25A4, SMYD3, SPAG7, ST3GAL6, ST8SIA3,
SYK, SYNGR3, TADA3, TAF4, TALDO1, TANC2, TCF12, TCF3, TGFB2, TGM2, TMEM258, TMEM97, TRPM3, UBQLN2, UTP14A, VAMP2, WFDC8, WWOX, XK, ZNF512B, ZNF586

Down-regulated or lower (44):
- ADD3 (adducin 3)
- AGGF1 (angiogenic factor with G-patch and FHA domains 1)
- ARAP2 (ArfGAP with RhoGAP domain, ankyrin repeat and PH domain 2)
- ATAT1 (alpha tubulin acetyltransferase 1)
- ATP5PO (ATP synthase peripheral stalk subunit OSCP)
- B4GALT7 (beta-1,4-galactosyltransferase 7)
- BAHCC1 (BAH domain and coiled-coil containing 1)
- BBLN (bublin coiled coil protein)
- BCAT1 (branched chain amino acid transaminase 1)
- CASP3 (caspase 3)
- CCDC33 (coiled-coil domain containing 33)
- CCDC40 (coiled-coil domain 40 molecular ruler complex subunit)
- CDK10 (cyclin dependent kinase 10)
- CEP83 (centrosomal protein 83)
- CLINT1 (clathrin interactor 1)
- CLUL1 (clusterin like 1)
- COPB2 (coat protein complex I subunit beta 2)
- CRYZ (crystallin zeta)
- CSGALNACT2 (chondroitin sulfate N-acetylgalactosaminyltransferase 2)
- CSTF1 (cleavage stimulation factor subunit 1)
- CTNNA1 (catenin alpha 1)
- CYFIP2 (cytoplasmic FMR1 interacting protein 2)
- DCAF13 (DDB1 and CUL4 associated factor 13)
- DSP (desmoplakin)
- EBAG9 (estrogen receptor binding site associated antigen 9)
- ECEL1 (endothelin converting enzyme like 1)
- EHBP1 (EH domain binding protein 1)
- ELK4 (ETS transcription factor ELK4)
- EXTL1 (exostosin like glycosyltransferase 1)
- FKBP4 (FKBP prolyl isomerase 4)
- GPR161 (G protein-coupled receptor 161)
- GTF3A (general transcription factor IIIA)
- OGT (O-linked N-acetylglucosamine (GlcNAc) transferase)
- PTK2 (protein tyrosine kinase 2)
- PUM2 (pumilio RNA binding family member 2)
- QTGAL (queuosine-tRNA galactosyltransferase)
- RECK (reversion inducing cysteine rich protein with kazal motifs)
- SMNDC1 (survival motor neuron domain containing 1)
- STK25 (serine/threonine kinase 25)
- TRAPPC6A (trafficking protein particle complex subunit 6A)
- VAMP3 (vesicle associated membrane protein 3)
- VIPAS39 (VPS33B interacting protein, apical-basolateral polarity regulator, spe-39 homolog)
- YRDC (yrdC N6-threonylcarbamoyltransferase domain containing)
- ZNF451 (zinc finger protein 451)

Set: CPC007 VCAP 6H-ncgc00188536-01-10.0
